Eae Dietary Tryptophan Deprivation GSE127190 1
Mus musculus, Enrichr library RNAseq Automatic GEO Signatures Mouse

Study: GSE127190
Set type: genes differentially expressed between conditions of a GEO RNA-seq study

Up-regulated or higher (250):
1700025G04Rik Abca5 Abl2 Ackr2 Adgrf5 Afap1l1 Ago2 Ahnak Alg2 Ankrd28 Anxa11 Appl1 Arf2 Arhgap21 Arhgef10l Arhgef28 Asap1 B3galt5 BC021614 C1qtnf3 C1rl Card14 Casp4 Ccl11 Ccnd2
Cdc42bpa Cdc42bpb Cdh19 Cdk14 Celsr1 Cep68 Chst4 Cilk1 Cog3 Col23a1 Col25a1 Cpn2 Cpne2 Ctbp2 Ctnnal1 Cyyr1 D6Ertd527e Daam1 Ddx3x Ddx46 Dennd2a Dlg1 Dlx1 Dock7 Dop1a
Dync2h1 Eea1 Eif1a Elavl4 Elk4 Epb41l2 Ephb2 Ephx4 Etv4 Exoc6b Fam124a Fam169a Farp1 Fgfr4 Flot2 Flt4 Fmo2 Fry Gab2 Galnt15 Gfpt1 Glis3 GM28285 Gm9435 Gpr137b
Gpr146 Grik1 Grik3 Gsdmcl-ps Gxylt1 Hectd2 Hmga1 Hnrnpd Cpd Hoxa2 Hs2st1 Id4 Igf1r Igf2bp2 Il17rd Il7 Inf2 Itgb3 Itsn1 Kank1 Kctd10 Kif13a Krt18 Lama2 Lamc2
Larp1 Lepr Lrch1 Lrfn4 Lrrc75b Lrrc8e Lrrk1 Ly6m Lyve1 Maco1 Maml3 Mapk8ip2 Mapt Mctp1 Mdga2 Mecp2 Mib1 Mmrn1 Mpp3 Msi2 Mtcl1 Muc13 Muc6 Napb Ncoa6
Nedd4 Nfasc Nfx1 Nipal1 Nom1 Nr1h4 Nrg3 Nsg1 Nt5c1a Nt5dc3 Ntn1 Pam Pappa Pard3b Parvb Pcnx1 Pcsk2 Pde3a Peg3 Peli2 Penk Phykpl Pitpnm3 Pkp2 Pla2g5
Plce1 Ccn3 Podxl Pou2f1 Ppp1r2 Ppp3ca Prkaa2 Prkd3 Pros1 Prps2 Prss41 Ptpn21 Ptprb Ptprd Ptprg Ptprt Qser1 Qtrt1 Rab15 Rab3c Rasa3 Rdh9 Reln Rock2 RP23-41B18.5
Rpl10 Rpl14-ps1 Rpl30 Rpl35a Rpl5 Rps15a Rps6 Rps6ka3 Rxylt1 Ryr2 Samd4b Sbf2 Scaf11 Scg2 Scn5a Sh3bp4 Shank3 Shc1 Shmt1 Sik3 Sipa1l1 Slc17a9 Gda Slc36a4 Slc43a3
Slc6a6 Slc8a1 Slit3 Smad4 Sphkap Steap2 Stk40 Sult1c2 Synj2 Tac1 Tal1 Tarbp1 Tatdn2 Tcf4 Tead1 Tes Tff2 Tgfbr3 Tln2 Tm9sf4 Tma16 Tmeff1 Tmem131 Tmem178b Tmod2
Tmtc1 Tomm20 Trappc10 Tshz2 Ttc17 Ttc39a Ubr5 Unc80 Usp49 Vps13b Wnk4 Wwc1 Xrn2 Zbed6 Zbtb16 Zbtb20 Zc3h7b Zdhhc17 Zdhhc3 Zfhx3 Zfp106 Zfp280c Zfp609 Zfp9 Zmym4

Down-regulated or lower (250):
1600014C10Rik, 5033404E19Rik, Abcg1, Abhd15, Acnat1, Acox3, Adgrg5, Adh6a, Adra2a, Afg1l, Aldob, Amacr, Ankra2, Ankrd37, Ano8, Ap4b1, Aplnr, Apol7a, Apol7c, Arg2, Arhgap4, Arhgap45, Arln, Asb13, Atox1,
Atp6v0e, B2m, Baat, Bace2, Bank1, Bbln, BC005624, BC017643, Bin2, Btg1, Btk, C4bp, Capn9, Card11, Cars2, Casp6, Cbx8, Ccl19, Ccnd3, Ccr6, Cd160, Cd3e, Cd3g, Cd7, Cd72,
Cd74, Cdk5, Cdkn2d, Ces1b, Ces2a, Ces2e, Cln5, Cog4, Commd6, Coq8b, Coro1a, Cox7a1, Ctns, Cxcr5, Cyb5a, Cyp2r1, Cyp3a13, Cyp4f14, Cyp4f16, Dcakd, Def8, Dhcr7, Dock8, Dok3, Dusp2,
Eipr1, Eno1, Eno3, Enpep, Fam13a, Fam187b, Fancg, Fermt3, Fgd2, Fyb1, Galnt12, Gcnt3, Gcsam, Gde1, Gdf11, Gimap3, Gimap4, Gimap7, Gm10243, Gm13341, Gm16042, Gm7666, Gmfg, Gp6, Gpr171,
Gpr55, Gpr83, Gvin-ps5, H2-Aa, H2-Ab1, H2-Eb1, H2-K1, H2-Oa, H2-Q10, H2ac25, Hdhd5, Hpgd, Hsbp1, Hvcn1, Ido1, Ifi208, Ifi27, Ifi27l2b, Ift122, Ighm, Igkv8-19, Il15, Il21r, Il22ra2, Il2rg,
Impa1, Iqcg, Irf4, Itgb7, Josd2, Rbp2, Klb, Klhl25, Klk15, Klra7, Kmo, Laptm5, Lck, Limd2, Ly86, Mafb, Map4k1, Mep1a, Mien1, Mppe1, Mptx1, Mrps21, Mtrnr2l7, Nmi, Mzb1,
Naaa, Naaladl1, Napsa, Narf, Ncbp2as2, Ndufa1, Nedd8, Nlrp1b, Nprl2, Nqo1, Ntaq1, Oas1g, Oaz3, Ostf1, P2ry4, P4ha1, Panx1, Pard6a, Pde6d, Peli1, Pex6, Pgam1, Phtf1, Pik3cd, Plcb2,
Pnp2, Pnpla6, Pou2af1, Pou2af2, Ppp1r3b, Ptpn6, Raf1, Rec8, Rep15, Rgs10, Rgs13, Rinl, Rmdn3, Rmnd1, Rnf181, Rnpep, Rogdi, Rpl10-ps1, Rpl17-ps5, Rpl35a-ps2, Rpl35a-ps3, Rpl35a-ps4, Rpl35a-ps6, Rps6-ps4, Sash3,
Sesn3, Sh2d2a, Sh2d7, Siglecf, Siglecg, Sipa1, Slamf7, Slc16a12, Slc17a4, Slc39a2, Slc3a1, Slc46a1, Slc5a5, Slc7a9, Sp100, Spink1, Spn, Stap1, Stat4, Stk17b, Suox, Syk, Taldo1, Tasl, Tert,
Tff3, Tifab, Tlr12, Tmco6, Tomm40l, Tpi1, Tpsg1, Tra2a, Traf1, Trbc2, Trim34a, Trim7, Trmt1l, Trp53inp2, Trpm5, Tsc22d1, Twf2, Uba7, Ubl5, Ucp2, Upp2, Uros, Usp21, Vps52, Zdhhc24
